# CPC008 MCF7 24H-vorinostat-10.0

Organism: Homo sapiens
Source: Enrichr library LINCS L1000 Chem Pert
Set type: genes differentially expressed after treatment with a drug or compound
Resource: https://clue.io/

Up-regulated or higher (148):
CHIT1 FRS2 EPHA3 BAX ZXDB NOX4 DDX56 ECEL1 LHCGR MTMR7 CDK10 ACOX3 FAM234B COL1A1 KDM6A DST BDH2 CCNA1 ITGA2 CALU DPT ETV2 ABCF3 VCAM1 CHERP
RASA1 BBIP1 CCNA2 ZWINT GTF2H3 DICER1 CACNA1D TAF1A CD3E ZSCAN5A HIGD1B PTPRF GALR2 HSPH1 ENSA APBB2 PACSIN3 H2AX ADCYAP1 VWA7 PNP DPM2 ABCA5 FAS ALDH3A2
CAMK2B IGFBP1 NAXD CRYGB GSTM1 COPS8 HEG1 NOTCH1 ASS1 APIP HAB1 CYP2A7 RAB3GAP2 AKR1C3 ZWILCH APOOL ZC3H7B SYNGR3 CCND2 GK OGFRL1 FSHR DR1 ANGPTL2 ALAS1
CRYGC CFH ADAM22 PPP6R1 GRM1 ALDH18A1 CTNNA1 ATP6V0A1 NABP2 NCR3 KAT8 CD40 CLU ARID1A CAPN1 TAF7L IRS1 GHR PTK2B CD300A DSG2 CCDC144A IFT122 FSHB ARHGAP28
NFIB DUSP22 MAP2K2 CRH CYP2J2 PTGES LEPR UBL4A ADAM10 PTPRC MEIS3P1 SPP1 ZSWIM1 FBXO24 ZXDC IDUA CNPPD1 COPS7B AKR7A2 ISG20L2 AURKA TDRD3 HLA-F-AS1 RMC1 NOP14-AS1
DCLK1 NBR1 DAPK1 CEP68 PLS1 APLNR LOX GNAI2 HBS1L LAMA1 MIA2 ADARB1 ADAM23 ABCC3 NSMAF KRAS ATP6V0A2 ARL4C APLP1 EI24 LIG3 NPAS2 ITGB4

Down-regulated or lower (152):
PLP1, CALML5, ADAM5, SMNDC1, EPS8L3, GLRX3, FBLN2, CAPZB, BAZ2A, MNAT1, ADGRB1, KLF15, EFCAB14, FUBP1, CNOT7, TOR4A, ASGR2, CHD3, POLR1HASP, BLCAP, ELK4, P2RY13, LAGE3, TCERG1, CHRNG,
TRAPPC6A, GLOD4, SOX11, MYL9, C2CD2, DUSP3, GNPAT, GAPDH, CASP10, GUCY1A2, STAT5B, CD244, AASDHPPT, EBP, GGCX, POP4, DDT, POLD4, ZNRF4, FKBP4, MMP2, CRYZ, ARAP2, CD7, CHD7,
EPO, ADCY1, BMP5, CD3G, ZNF839, TAF6, DEGS1, IARS2, SIKE1, GFI1B, CD24, CES3, ADD3, CEP57, ATP2A3, ATP2C1, CD4, CD47, CCDC93, USP14, IGF2R, GBX1, GABRR2, TCF3, UTP25,
BLOC1S1, HLA-DRA, AARSD1, ZNF84, COA1, ZPBP, FKBP1A, ZNF93, LINC01565, BAD, SLC3A2, ADGRE3, ACTR2, B3GALT1, CHD4, TMCO1, FERMT2, SLC22A1, MOG, RFX5, PSME2, ASB8, SHB, HLA-DMA, JADE2,
ZYX, GDI2, BAHD1, EED, ZNHIT1, GPR161, ARHGAP35, CSPG5, DAXX, AGER, SLF2, ASB1, ZC2HC1C, FBXO11, PLXNA1, DUX1, PLS3, BRF2, ATP9A, UBE3C, JPT2, ZSCAN16, ZSCAN12, PLSCR4, ASAH1,
ZRSR2, DGCR6L, ACTR5, PLK1, FGFR2, CROCC, CYP1A1, AGK, NR3C1, ASMT, DSP, SLC25A46, ZP2, DIMT1, MYO1F, CLCA1, SATB1, CTRL, HADH, NPAS2, AMD1, NCK2, TOP2A, ARHGAP25, ZZEF1,
RECK, CENPS
